Organism: Homo sapiens
Source: Enrichr library LINCS L1000 Chem Pert
Set type: genes differentially expressed after treatment with a drug or compound
Resource: https://clue.io/

Up-regulated or higher (28):
- ZYX (zyxin)
- COL4A1 (collagen type IV alpha 1 chain)
- H2BC12L (H2B clustered histone 12 like)
- H2AC6 (H2A clustered histone 6)
- KRT17 (keratin 17)
- BAG3 (BAG cochaperone 3)
- SPAG4 (sperm associated antigen 4)
- H2BC6 (H2B clustered histone 6)
- CDC42EP3 (CDC42 effector protein 3)
- H2BC12 (H2B clustered histone 12)
- PRR15L (proline rich 15 like)
- COL4A2 (collagen type IV alpha 2 chain)
- H1-2 (H1.2 linker histone, cluster member)
- TGFB1 (transforming growth factor beta 1)
- MMP7 (matrix metallopeptidase 7)
- VNN1 (vanin 1)
- ADGRE5 (adhesion G protein-coupled receptor E5)
- BID (BH3 interacting domain death agonist)
- CD55 (CD55 molecule (Cromer blood group))
- ZNF185 (zinc finger protein 185 with LIM domain)
- KRT18 (keratin 18)
- CTBP2 (C-terminal binding protein 2)
- RBKS (ribokinase)
- HSPA1A (heat shock protein family A (Hsp70) member 1A)
- CCND1 (cyclin D1)
- HSPH1 (heat shock protein family H (Hsp110) member 1)
- DSP (desmoplakin)
- H2BC5 (H2B clustered histone 5)

Down-regulated or lower (42):
- ADI1 (acireductone dioxygenase 1)
- ARG1 (arginase 1)
- CCL2 (C-C motif chemokine ligand 2)
- CHI3L1 (chitinase 3 like 1)
- CHMP4A (charged multivesicular body protein 4A)
- CXCL8 (C-X-C motif chemokine ligand 8)
- DDIT4 (DNA damage inducible transcript 4)
- DEFB1 (defensin beta 1)
- DKK1 (dickkopf Wnt signaling pathway inhibitor 1)
- DLK1 (delta like non-canonical Notch ligand 1)
- EIF5 (eukaryotic translation initiation factor 5)
- ENPP2 (ectonucleotide pyrophosphatase/phosphodiesterase 2)
- EXOSC8 (exosome component 8)
- GGH (gamma-glutamyl hydrolase)
- GINS2 (GINS complex subunit 2)
- GPX2 (glutathione peroxidase 2)
- HPGD (15-hydroxyprostaglandin dehydrogenase)
- KCNJ15 (potassium inwardly rectifying channel subfamily J member 15)
- KRT10 (keratin 10)
- LMO4 (LIM domain only 4)
- LYPLA1 (lysophospholipase 1)
- MCL1 (MCL1 apoptosis regulator, BCL2 family member)
- MLPH (melanophilin)
- MRPS16 (mitochondrial ribosomal protein S16)
- NAMPT (nicotinamide phosphoribosyltransferase)
- NPR3 (natriuretic peptide receptor 3)
- NUCKS1 (nuclear casein kinase and cyclin dependent kinase substrate 1)
- PCDH9 (protocadherin 9)
- PHGDH (phosphoglycerate dehydrogenase)
- PSAT1 (phosphoserine aminotransferase 1)
- PTN (pleiotrophin)
- RNASE1 (ribonuclease A family member 1, pancreatic)
- RPL27A (ribosomal protein L27a)
- RPL37A (ribosomal protein L37a)
- RPL38 (ribosomal protein L38)
- RPS11 (ribosomal protein S11)
- S100P (S100 calcium binding protein P)
- SNRPE (small nuclear ribonucleoprotein polypeptide E)
- TCN1 (transcobalamin 1)
- TFF3 (trefoil factor 3)
- TNFAIP6 (TNF alpha induced protein 6)
- TYRP1 (tyrosinase related protein 1)

Set: LJP009 A549 24H-PF-3758309-1.11
